CRCGN015_MCF10A.TP53.M_24H:I17
Homo sapiens, Harmonizome dataset Carcinogenome Chemical Perturbation Carcinogenicity Signatures

hc yellow 4 33.27 um perturbation at 24 h in MCF10A.TP53.M (Carcinogenome)

Set type: small molecule perturbation
Association: gene-small molecule perturbation associations by differential expression of gene following small molecule perturbation
Measurement: gene expression by L1000 assay

Increased expression (18):
- ADAM10 (ADAM metallopeptidase domain 10)
- CCP110 (centriolar coiled-coil protein 110)
- ADAT1 (adenosine deaminase tRNA specific 1)
- ACAA1 (acetyl-CoA acyltransferase 1)
- PPP2R5E (protein phosphatase 2 regulatory subunit B'epsilon)
- HBA1 (hemoglobin subunit alpha 1)
- TEX2 (testis expressed 2)
- FCHO1 (FCH and mu domain containing endocytic adaptor 1)
- WDR76 (WD repeat domain 76)
- FBXL12 (F-box and leucine rich repeat protein 12)
- MCUR1 (mitochondrial calcium uniporter regulator 1)
- CPEB1 (cytoplasmic polyadenylation element binding protein 1)
- LIPC (lipase C, hepatic type)
- UNG (uracil DNA glycosylase)
- SRBD1 (S1 RNA binding domain 1)
- MAN2A1 (mannosidase alpha class 2A member 1)
- ZNF281 (zinc finger protein 281)
- EXOC2 (exocyst complex component 2)

Decreased expression (38):
- CDKN1B (cyclin dependent kinase inhibitor 1B)
- ADI1 (acireductone dioxygenase 1)
- CIAPIN1 (cytokine induced apoptosis inhibitor 1)
- COG7 (component of oligomeric golgi complex 7)
- SPAG7 (sperm associated antigen 7)
- UBFD1 (ubiquitin family domain containing 1)
- HSPA1A (heat shock protein family A (Hsp70) member 1A)
- DCTN5 (dynactin subunit 5)
- CPNE3 (copine 3)
- PJA1 (praja ring finger ubiquitin ligase 1)
- ARHGAP17 (Rho GTPase activating protein 17)
- POLR3E (RNA polymerase III subunit E)
- POLR2C (RNA polymerase II subunit C)
- ZNF629 (zinc finger protein 629)
- KEAP1 (kelch like ECH associated protein 1)
- TIMP1 (TIMP metallopeptidase inhibitor 1)
- ETV6 (ETS variant transcription factor 6)
- GPN1 (GPN-loop GTPase 1)
- VPS28 (VPS28 subunit of ESCRT-I)
- ASXL2 (ASXL transcriptional regulator 2)
- KRT14 (keratin 14)
- IFT46 (intraflagellar transport 46)
- CNOT1 (CCR4-NOT transcription complex subunit 1)
- DEF8 (differentially expressed in FDCP 8 homolog)
- ZPR1 (ZPR1 zinc finger)
- DNAJC7 (DnaJ heat shock protein family (Hsp40) member C7)
- R3HDM2 (R3H domain containing 2)
- ARL2BP (ARF like GTPase 2 binding protein)
- SLC2A6 (solute carrier family 2 member 6)
- UQCRC2 (ubiquinol-cytochrome c reductase core protein 2)
- SLC17A9 (solute carrier family 17 member 9)
- TNS2 (tensin 2)
- FOXC1 (forkhead box C1)
- ZNF652 (zinc finger protein 652)
- SLC35H1 (solute carrier family 35 member H1)
- TRMT2B (tRNA methyltransferase 2B)
- CAPN2 (calpain 2)
- INSIG1 (insulin induced gene 1)
